Gene set: A549 AT9283 100NM 72H
Species: Homo sapiens
Database: Enrichr library Sciplex Drug Perturbation Signatures 2025
Set type: genes differentially expressed after treatment with a drug or compound
Resource: https://jaspar.elixir.no/

Up-regulated or higher (500):
AAK1, ABCC1, ABCC3, ABCC4, ABHD2, ABL2, ABLIM1, ABTB3, ACBD6, ACER2, ACTG1, ACYP2, ADAM10, ADAM9, ADNP, AFF4, AGPS, AHCYL2, AKAP13, ALCAM, ALDH3A1, ALPK2, ANK3, ANKRD11, ANKRD28,
ANXA2, ANXA4, APP, ARFGEF1, ARHGAP18, ARHGAP5, ARHGAP9, ARHGEF12, ARHGEF28, ARHGEF3, ARID2, ARIH1, ARL15, ASAP1, ASCC3, ASPH, ASTN2, ATG10, ATOSA, ATP6V0A1, ATP6V0D1, ATP8B1, ATRX, ATXN10, ATXN7L1,
AUTS2, B4GALT1, B4GALT5, BABAM2, BAX, BAZ1A, BAZ2B, BCAS1, BCAS3, BCL2L1, BCLAF3, BICC1, BICD1, BMP1, BMPR1B, BMPR2, BOD1L1, BRAF, BTBD9, C1GALT1, C5, CAMK1D, CAMK2D, CAMSAP2, CAPN2,
CASK, CD44, CD59, CDC42BPA, CDH17, CDK13, CDPF1, CDR2, CEACAM1, CELSR1, CEMIP2, CEP89, CERS6, CFH, CFLAR, CHD9, CHKA, CHST11, CLDN2, CLIP1, CLU, CMTM8, CNOT1, CNTN1, COA1,
COL18A1, COL4A5, COL5A2, COP1, CP, CPEB2, CPEB4, CPLANE1, CPNE8, CREB3L2, CREBRF, CST1, CSTPP1, CTNNA1, CTNND1, CTSD, CUEDC1, CYP4F3, CYRIB, CYSTM1, CYTH3, DCAF5, DCDC2, DDB2, DENND11,
DENND4A, DGKI, DIAPH2, DNAH14, DNM2, DNM3, DOCK4, DOCK5, DPY19L1, DSCAML1, DST, DTNB, DUSP3, DUSP5, DYNC1H1, EBF1, EDARADD, EEF1A1, EEF2, EFR3A, EGFR, EGR1, EHBP1, EIF2AK3, EIF4G3,
ELL2, ELMO1, ENAH, ENSA, EPB41, EPB41L1, EPB41L4A, EPC1, EPHA2, EPHX1, EPS8, ERC2, ERN1, ERO1B, ERRFI1, ETFA, EXOC4, EXOC6B, EXT1, F5, FAM177A1, FAT1, FBN2, FBXO22, FGD6,
FGFR1, FGL1, FHIT, FMN1, FN1, FNBP1, FNDC3B, FOCAD, FOSL1, FRAS1, FRMD3, FRMD5, GAA, GALNT1, GALNT10, GBE1, GCC2, GCNT2, GCNT3, GMCL1, GNAQ, GNB1, GOLPH3L, GPC6, GPHN,
GPR39, GPRC5A, GPX2, GRAMD1A, GRIN2B, GRN, GSK3B, GSR, GULP1, HEATR5A, HELZ, HIBADH, HIF1A, HIP1, HIPK2, HKDC1, HLA-E, HM13, HMGCS1, HOOK3, HSD17B14, HSPA9, HSPG2, IGSF1, IL18,
ITFG1, ITGAV, ITPR2, KDM4C, KIAA0232, KIAA0319, KLHL5, KMT2C, LAMB1, LASP1, LCOR, LGALS12, LGALS3BP, LIPH, LITAF, LMCD1, LONP2, LPAR1, LPP, LRBA, LRMDA, LRP10, LRRC23, LTBP1, MACF1,
MAGI3, MAGT1, MAML2, MANBA, MAP1B, MAP3K13, MAP3K14, MATN2, MBD5, MBNL1, MBNL2, MDM2, MEGF8, MEGF9, METTL8, MGLL, MICU1, MIDEAS, MLEC, MLLT10, MMP7, MRPL13, MRTFA, MSI2, MTA3,
MTCL1, MTDH, MTHFD1L, MUC13, MUC5B, MYH9, MYO1B, MYOF, N4BP2L2, NAMPT, NAV3, NBEA, NBEAL1, NCEH1, NCOA2, NCOA7, NEB, NEDD4, NEDD9, NF1, NFAT5, NFE2L2, NLK, NOCT, NPEPPS,
NR1D2, NR3C1, NRCAM, NT5C2, NUAK2, NUMB, ORAI2, OSBPL1A, P3H4, PABPC1, PACSIN2, PAIP2, PALLD, PAPPA, PARD3B, PATJ, PBX1, PCCA, PCDHB16, PCNX1, PCSK5, PCSK6, PCYOX1, PDGFD, PDXK,
PFKFB3, PHACTR2, PI4KA, PIGB, PIP5K1A, PLAAT3, PLCB1, PLCB4, PLCD3, PLCE1, PLD3, PLD5, PLEKHH2, PLOD2, PLS3, PNKD, PON2, PPFIBP1, PPHLN1, PPM1B, PPM1D, PPP1R12B, PPP1R9A, PPP2CB, PPP4R3A,
PRAG1, PRG2, PRICKLE2, PROCR, PSME4, PTBP3, PTGR1, PTK2, PTPRF, PTPRK, PTPRM, PYGB, R3HDM2, RAB10, RAB1A, RABGAP1, RABGAP1L, RALGAPA1, RALGAPA2, RASAL2, RASEF, RBMS2, RBPMS, RESF1, REV3L,
RFX7, RHOBTB1, RHPN2, RIN2, RIOK3, RNF121, RNF43, ROBO1, ROCK2, RPL13A, RPL15, RPL18, RPL23A, RPL37, RPL4, RPLP0, RPS11, RPS18, RPS19, RPS27L, RPS4X, RPS5, RPS6, SAMD4A, SAMD5,
SDCCAG8, SEC31A, SEL1L, SERINC5, SERPINE1, SERPINE2, SFTPA2, SGCD, SIL1, SIPA1L3, SIRT2, SLC35F3, SLC35F5, SLC7A5, SMIM14, SMIM29, SND1, SOX4, SPAG9, SPATS2L, SPG7, SPRED2, SQSTM1, SRGAP1, SRP54,
SSH2, ST6GAL1, STAT3, STAU2, STOM, STT3B, SUSD1, SVIL, SYNPO, SYT1, TANK, TCP11L1, TEAD1, TGFB2, TGFBR2, TIGAR, TIPARP, TLE1, TM7SF3, TMCC1, TMEM65, TMOD3, TMPRSS4, TMTC2, TNFAIP8,
TNFRSF10A, TNFRSF10B, TNFRSF10D, TNFSF15, TNPO1, TNS3, TP63, TPD52L1, TPM4, TRAK1, TRAM1, TRIM56, TRIML2, TRIO, TRIP4, TRPM7, TSC1, TSC22D1, TSPAN3, TTC28, TUT7, TXNRD1, UBE2D3, UBE2H, USP22,
VGLL4, VMP1, VPS13B, VPS13C, VPS13D, VPS53, WIPF2, WSB1, WWC1, WWP1, XBP1, XPC, XPR1, ZBTB20, ZC3HAV1, ZKSCAN1, ZMAT3, ZNF148, ZNF367, ZNF407, ZNF609, ZNF644, ZNF704, ZSWIM5, ZSWIM6

Down-regulated or lower (499):
AARS1 ABCC2 ABI2 ACACA ACTN4 ADCY8 ADGRA3 AFF1 AGAP1 AGFG1 AGO2 AGPAT5 AHNAK2 AKAP12 AKR1B1 AKR1B10 AKR1C1 AKR1C3 AKT3 ALDH1A1 ALDH7A1 AMBRA1 ANKRD17 ANLN ANP32A
ANP32B ANXA1 ARHGAP11B ARHGAP21 ARHGAP26 ARID1B ARL6IP1 ASAP2 ASPM ATAD2 ATAD5 ATE1 ATL2 ATP5F1B ATXN2 BASP1 BAZ1B BIRC6 BLM BLTP2 BMP6 BORCS5 BRCA1 BRCA2 BRD4
BRI3BP BSG BUD23 CA12 CACNA2D1 CACNG8 CALD1 CALM1 CALU CAND1 CANX CAPNS1 CAPRIN1 CAPZB CCDC138 CCDC57 CCNF CCSER2 CCT4 CD46 CDK5RAP2 CDS2 CEMIP CENPB CENPE
CENPF CENPK CENPP CENPV CEP128 CEP192 CHAF1A CHD1L CHD7 CKAP4 CKAP5 CLPTM1 CLSPN CMIP COMMD1 COX8A CPSF3 CRIM1 CSE1L CSGALNACT2 CTBP2 CUL1 CUX1 CYB5B CYP24A1
DBF4B DDX1 DDX46 DDX51 DDX56 DEK DGKD DHDDS DIAPH3 DLGAP5 DOCK10 DPP8 DTL E2F3 ECPAS ECT2 EFNA5 EGLN1 EIF2S2 EIF4G1 EIF5AL1 EIF5B ELOVL6 ELP4 EML4
ENO1 ERGIC1 EVA1C FADS2 FAF1 FAM107B FAM117B FAM120A FAM13B FANCA FANCI FBXO11 FBXO17 FCGBP FDPS FGB FILIP1 FLVCR1 FNDC3A FOXK1 FOXK2 FOXP1 FTH1 FTL GABRB3
GANAB GAPDH GATAD2A GIGYF2 GJD3 GMDS GNPDA1 GOLM1 GPATCH8 GPS2 GRAMD1B GRB2 GSE1 H1-10 H2AZ2 H3-3B HACD2 HACD3 HDGF HELLS HERC2 HNRNPA2B1 HNRNPU HNRNPUL1 HP1BP3
HSP90AA1 HSP90AB1 HSP90B1 HSPA4 HSPD1 HUWE1 ID1 IGF1R IGF2BP1 IGF2BP3 IGFBP6 IMMP2L IMMT INTS7 IPO7 IQGAP1 ITGB3BP JMJD1C KANSL1 KATNBL1 KCMF1 KDM2A KDM3B KDM5A KIF11
KIF13A KIF14 KIF18B KIF3B KIF4A KIFC3 KLHDC4 KPNA3 KPNB1 KRT18 KRT7 KRT8 KRT81 KSR1 KTN1 KYNU LARGE1 LARP4B LDHA LGR4 LIMCH1 LMAN1 LMBR1 LOC112694756 LPGAT1
LPIN1 LRCH3 LRIF1 LRP8 LRRFIP1 LTAP1 LTBP4 MAP3K20 MAP7 MBD4 MCM4 MCM8 MECP2 MED13L MEIS3 MELK METTL16 MFF MGST3 MICAL3 MIDN MIPOL1 MIS18BP1 MISP MKI67
MMS22L MRPL19 MRTO4 MSH2 MSH6 MSRA MTFMT MTHFD1 MTRFR MTUS1 MUC5AC MUSK MYBBP1A MYL6 MYO10 MYO18A MYO1E NCAPD2 NCAPD3 NCAPG2 NCOA3 NCOR2 NDUFAB1 NEIL3 NEMF
NFATC2IP NFIB NHS NHSL1 NIPA1 NOTCH3 NPAS2 NPLOC4 NQO1 NR4A2 NRAS NRG1 NRIP1 NSD2 NTN4 NUCKS1 NUDC NUMA1 NUP107 NUP153 NUP155 NUP160 NUP210 OGA PA2G4
PAK4 PAQR5 PARD3 PARPBP PCM1 PDE10A PDE4B PDE4D PDE7B PDE8A PDIA4 PDIA6 PDLIM5 PECR PFN1 PGAP1 PGRMC1 PHC3 PHF12 PHGDH PITPNC1 PKM PLEC PMEPA1 POGZ
POLA1 POLE POLK POTEF PPP3CA PPP6R3 PRC1 PRDX1 PRKCA PRKDC PROC PRPF40A PRPF40B PRPF8 PRR11 PRRC2B PSD3 PSMB7 PSMD1 PTBP1 PTGES3 PTMA PTMS PUM2 QRICH1
RAD21 RAD51B RANBP17 RBBP4 RBFOX3 RBL1 RBM39 RBM47 RBM6 RBMX RDX RHOA RNASE12 RNF216 RPL27 RPL28 RPL32 RPL7L1 RPL8 RPLP2 RPTOR RRM1 RSU1 RTTN S100A6
SAE1 SAMD8 SCD SENP6 SH3D19 SHCBP1 SIN3A SINHCAF SIPA1L1 SLA2 SLC1A5 SLC23A1 SLC2A13 SLC2A6 SLC39A6 SLC3A2 SMAD2 SMARCA4 SMARCC1 SMC3 SMC4 SMG1 SNAP25 SNRNP200 SNRPA
SNRPB SNX14 SON SPTBN1 SPTLC2 SQLE SREBF1 SREBF2 SRRM1 SRRM2 SSH1 ST6GAL2 STAG2 STAM2 STIP1 STK24 STK39 STRN SYMPK TACC2 TAF15 TANC2 TAOK1 TAOK3 TBC1D8
TBL1X TCF20 TCF7L2 TCOF1 TCP1 TESC TFPI TGFBR3 THADA THRB THSD4 TIMELESS TLN1 TM4SF1 TMED3 TMSB10 TNFRSF1A TOB1 TOP2A TOP6BL TPI1 TPM3 TPR TPX2 TRA2A
TRAF3 TRIM28 TRIP12 TSC2 TSEN2 TUBA1B TUBB TXN2 TXNL4A UBA2 UBAP2 UBE2D2 UBE2E1 UBE2E2 UBE2G1 UBE2J2 UBE2K UBE2R2 UBE2Z UBL4A UCK2 UNC13A UNC5D URI1 USP32
USP40 USP9X UTP20 VCP VKORC1L1 VPS54 VPS72 WDPCP WDR43 WDR62 WWOX XPO1 XRCC2 XRCC6 XRRA1 YWHAE ZBTB38 ZC3H18 ZC3H3 ZFHX3 ZFR ZNF638 ZNRF3 ZRANB3
